Organism: Homo sapiens
Source: Enrichr library LINCS L1000 Chem Pert
Set type: genes differentially expressed after treatment with a drug or compound
Resource: https://clue.io/

Up-regulated or higher (34):
- ADH5 (alcohol dehydrogenase 5 (class III), chi polypeptide)
- APAF1 (apoptotic peptidase activating factor 1)
- BATF (basic leucine zipper ATF-like transcription factor)
- BMP7 (bone morphogenetic protein 7)
- C5 (complement C5)
- CCL25 (C-C motif chemokine ligand 25)
- CDH3 (cadherin 3)
- CNOT8 (CCR4-NOT transcription complex subunit 8)
- CREB1 (cAMP responsive element binding protein 1)
- DDX31 (DEAD-box helicase 31)
- DICER1 (dicer 1, ribonuclease III)
- DSG2 (desmoglein 2)
- EDEM3 (ER degradation enhancing alpha-mannosidase like protein 3)
- EPN2 (epsin 2)
- FRS3 (fibroblast growth factor receptor substrate 3)
- GGCX (gamma-glutamyl carboxylase)
- HSPG2 (heparan sulfate proteoglycan 2)
- HSPH1 (heat shock protein family H (Hsp110) member 1)
- IFNA2 (interferon alpha 2)
- IGFBP1 (insulin like growth factor binding protein 1)
- IL6ST (interleukin 6 cytokine family signal transducer)
- KLK13 (kallikrein related peptidase 13)
- KSR1 (kinase suppressor of ras 1)
- LETM1 (leucine zipper and EF-hand containing transmembrane protein 1)
- LSM14A (LSM14A mRNA processing body assembly factor)
- MELK (maternal embryonic leucine zipper kinase)
- NAXD (NAD(P)HX dehydratase)
- NFX1 (nuclear transcription factor, X-box binding 1)
- NPAS2 (neuronal PAS domain protein 2)
- NPRL3 (NPR3 like, GATOR1 complex subunit)
- PHGDH (phosphoglycerate dehydrogenase)
- SH3BP5 (SH3 domain binding protein 5)
- YJU2 (YJU2 splicing factor homolog)
- ZNF586 (zinc finger protein 586)

Down-regulated or lower (12):
BAIAP3 CACNB2 CHRNA2 CRK DAXX HUS1 LHCGR RECK ZNF783 ZNF79 ZNHIT2 ZNHIT6

Set: CPC012 HT29 6H-BRD-K71935468-10.0
